BRD-K92428153_-666_A375_6.0_h_10.0_um
Homo sapiens, Harmonizome dataset LINCS L1000 CMAP Signatures of Differentially Expressed Genes for Small Molecules

Set type: small molecule perturbation
Association: gene-small molecule associations by differential expression of gene following small molecule perturbation
Measurement: gene expression by L1000 assay

Increased expression (53):
1060P11.3, ADM, AKR1C1, AKR1C2, ANK3, APLP2, APMAP, ATF3, BLCAP, BLVRB, BST2, CCDC85B, CCDC86, CCNE2, CDKN1A, CEBPA, CHI3L1, DEPTOR, DHRS2, DIRAS3, ENDOD1, FAS, FXYD3, GATA2, GFOD1,
HBB, HLA-DQA1, IFI30, IGFBP2, IL17RB, LTF, MAN1A1, MAOA, MT1M, MT2A, NDRG1, NQO1, NUPR1, PEX11A, PLAAT4, RARRES1, RGS2, RGS4, S100A7, S100A8, S100A9, SCGB2A1, SCUBE2, SESN1, SLC25A4,
SPRY4, TNFRSF10B, UCP2

Decreased expression (34):
- ASPM (assembly factor for spindle microtubules)
- ATF1 (activating transcription factor 1)
- AURKA (aurora kinase A)
- BEX1 (brain expressed X-linked 1)
- BPTF (bromodomain PHD finger transcription factor)
- C6orf62 (chromosome 6 open reading frame 62)
- CCNF (cyclin F)
- CD24 (CD24 molecule)
- CENPA (centromere protein A)
- CENPF (centromere protein F)
- CNN3 (calponin 3)
- COPS7A (COP9 signalosome subunit 7A)
- DDIT4 (DNA damage inducible transcript 4)
- DLGAP5 (DLG associated protein 5)
- DNAJB1 (DnaJ heat shock protein family (Hsp40) member B1)
- EGFR (epidermal growth factor receptor)
- EREG (epiregulin)
- FUT8 (fucosyltransferase 8)
- FXYD2 (FXYD domain containing ion transport regulator 2)
- HMGCS1 (3-hydroxy-3-methylglutaryl-CoA synthase 1)
- HSPA1A (heat shock protein family A (Hsp70) member 1A)
- INTS3 (integrator complex subunit 3)
- KIF23 (kinesin family member 23)
- NTS (neurotensin)
- PLK1 (polo like kinase 1)
- SCEL (sciellin)
- SERPINB1 (serpin family B member 1)
- SOX9 (SRY-box transcription factor 9)
- TFF1 (trefoil factor 1)
- TGFBI (transforming growth factor beta induced)
- TNC (tenascin C)
- TOP2A (DNA topoisomerase II alpha)
- TOX3 (TOX high mobility group box family member 3)
- TYRP1 (tyrosinase related protein 1)
